Organism: Homo sapiens
Source: Harmonizome dataset LINCS L1000 CMAP Chemical Perturbation Consensus Signatures
Set type: small molecule perturbation
Association: gene-small molecule associations by differential expression of gene following small molecule perturbation
Measurement: gene expression by L1000 assay

Increased expression (30):
- PAK1 (p21 (RAC1) activated kinase 1)
- TESMIN (testis expressed metallothionein like protein)
- SELL (selectin L)
- AK5 (adenylate kinase 5)
- TRAPPC14 (trafficking protein particle complex subunit 14)
- VSNL1 (visinin like 1)
- SLCO3A1 (solute carrier organic anion transporter family member 3A1)
- WLS (Wnt ligand secretion mediator)
- BRAF (B-Raf proto-oncogene, serine/threonine kinase)
- PLA2G7 (phospholipase A2 group VII)
- TYRO3 (TYRO3 protein tyrosine kinase)
- HK2 (hexokinase 2)
- HOXC4 (homeobox C4)
- NEK9 (NIMA related kinase 9)
- CISH (cytokine inducible SH2 containing protein)
- GDAP2 (ganglioside induced differentiation associated protein 2)
- MLF2 (myeloid leukemia factor 2)
- TTC17 (tetratricopeptide repeat domain 17)
- ANG (angiogenin)
- MS4A5 (membrane spanning 4-domains A5)
- CASQ1 (calsequestrin 1)
- CETN1 (centrin 1)
- SMO (smoothened, frizzled class receptor)
- TBX3 (T-box transcription factor 3)
- GIMAP5 (GTPase, IMAP family member 5)
- ACTA2 (actin alpha 2, smooth muscle)
- IGSF6 (immunoglobulin superfamily member 6)
- SLC35E3 (solute carrier family 35 member E3)
- TMEFF1 (transmembrane protein with EGF like and two follistatin like domains 1)
- TROAP (trophinin associated protein)

Decreased expression (70):
TXNDC9, GH1, CSH1, GHRHR, PRL, OPRD1, CACNA1H, CASZ1, KCNK12, DFFA, POMC, LHX3, TBX19, NAALADL1, MC3R, LLPH, STUB1, FSHB, SLC45A2, SAP30BP, SF3B5, GH2, PCDHB11, RGS11, CNDP2,
EMC9, CDK3, DMWD, ABCA3, BNIP2, SOX1, ZNF134, H1-1, MOS, MLANA, EIPR1, NPAS2, PRSS23, TULP1, CSHL1, PLEKHA4, SFRP5, PAX3, CFLAR, PPP3CC, IL12RB2, TMX2, OR10C1, NUP93, NTHL1,
CRYBA2, TEX28, ZMYM5, MRPS2, UTP18, DGKQ, TSHB, MYH13, GPATCH8, CHST10, GADD45G, FGF8, NEU2, BAIAP3, BTBD7, ABHD8, RBFA, PCDHB3, RXFP3, TTC22

Gene set: BRD-K65196043
